Organism: Homo sapiens
Source: Harmonizome dataset NIBR DRUG-seq U2OS MoA Box Gene Expression Profiles
Set type: drug perturbation
Association: gene-drug perturbation associations by differential expression of gene following drug perturbation
Measurement: gene expression by RNA-seq

Increased expression (30):
RPLP2, UQCRQ, FAU, POLR2L, RPS18, COX6A1, MYL12B, SKP1, TMSB10, RNF181, RPL41, RPL35, RPL31, PTTG1, TUBB4B, UQCR10, RPS15A, SNRPD2, GGT1, RPL19, RPL28, UQCR11, SPCS1, BLVRB, ANXA2,
RPL22, SNRPD3, C6orf58, RPL13A, NDUFB6

Decreased expression (12):
COL1A1 HNRNPA2B1 ATXN2 PML EIF3B DDX54 TMEM177 PHGDH ATP6V0C FSCN1 PLEKHG2 CYTH2

Gene list: AA-45-BL29_0.01uM
Dose=0.01uM, DL-Tyrosine (Novartis, 1153)
Link: https://pubchem.ncbi.nlm.nih.gov/compound/1153
